Organism: Homo sapiens
Source: Enrichr library LINCS L1000 Chem Pert
Set type: genes differentially expressed after treatment with a drug or compound
Resource: https://clue.io/

Up-regulated or higher (51):
- ARID5B (AT-rich interaction domain 5B)
- ASRGL1 (asparaginase and isoaspartyl peptidase 1)
- ATF7IP (activating transcription factor 7 interacting protein)
- C11orf71 (chromosome 11 open reading frame 71)
- CACNG4 (calcium voltage-gated channel auxiliary subunit gamma 4)
- CACNG5 (calcium voltage-gated channel auxiliary subunit gamma 5)
- CCDC59 (coiled-coil domain containing 59)
- CERS4 (ceramide synthase 4)
- CHRNA3 (cholinergic receptor nicotinic alpha 3 subunit)
- CUL9 (cullin 9)
- EIF4EBP2 (eukaryotic translation initiation factor 4E binding protein 2)
- ERC2 (ELKS/RAB6-interacting/CAST family member 2)
- GATA3 (GATA binding protein 3)
- GRID2 (glutamate ionotropic receptor delta type subunit 2)
- GYPA (glycophorin A (MNS blood group))
- HDGFL3 (HDGF like 3)
- HERPUD1 (homocysteine inducible ER protein with ubiquitin like domain 1)
- ITIH4 (inter-alpha-trypsin inhibitor heavy chain 4)
- KRT10 (keratin 10)
- MPC2 (mitochondrial pyruvate carrier 2)
- MVB12B (multivesicular body subunit 12B)
- PCMT1 (protein-L-isoaspartate (D-aspartate) O-methyltransferase)
- PLP1 (proteolipid protein 1)
- PLXDC1 (plexin domain containing 1)
- PLXNA1 (plexin A1)
- PLXNB1 (plexin B1)
- POLR2J (RNA polymerase II subunit J)
- PPARG (peroxisome proliferator activated receptor gamma)
- PPP1R14B (protein phosphatase 1 regulatory inhibitor subunit 14B)
- PRCP (prolylcarboxypeptidase)
- PRX (periaxin)
- RFPL2 (ret finger protein like 2)
- RNASEH2A (ribonuclease H2 subunit A)
- RPL18 (ribosomal protein L18)
- SIKE1 (suppressor of IKBKE 1)
- SLC22A1 (solute carrier family 22 member 1)
- SLC30A10 (solute carrier family 30 member 10)
- SLC35E2A (solute carrier family 35 member E2A (pseudogene))
- SLC38A6 (solute carrier family 38 member 6)
- SLC3A2 (solute carrier family 3 member 2)
- SOD2 (superoxide dismutase 2)
- SOX11 (SRY-box transcription factor 11)
- SPINK2 (serine peptidase inhibitor Kazal type 2)
- SPPL2B (signal peptide peptidase like 2B)
- SQLE (squalene epoxidase)
- SRC (SRC proto-oncogene, non-receptor tyrosine kinase)
- SRGN (serglycin)
- SRPK3 (SRSF protein kinase 3)
- SSTR3 (somatostatin receptor 3)
- SYK (spleen associated tyrosine kinase)
- TRIM13 (tripartite motif containing 13)

Down-regulated or lower (34):
- TAPBPL (TAP binding protein like)
- NUBP2 (NUBP iron-sulfur cluster assembly factor 2, cytosolic)
- HUNK (hormonally up-regulated Neu-associated kinase)
- ASCL1 (achaete-scute family bHLH transcription factor 1)
- IL16 (interleukin 16)
- DPT (dermatopontin)
- PPP2R5D (protein phosphatase 2 regulatory subunit B'delta)
- FN1 (fibronectin 1)
- NPY4R (neuropeptide Y receptor Y4)
- ATP6V0C (ATPase H+ transporting V0 subunit c)
- LDHC (lactate dehydrogenase C)
- GFAP (glial fibrillary acidic protein)
- CD93 (CD93 molecule)
- IFT74 (intraflagellar transport 74)
- KHDRBS3 (KH RNA binding domain containing, signal transduction associated 3)
- KCNJ12 (potassium inwardly rectifying channel subfamily J member 12)
- KRT31 (keratin 31)
- PRY (PTPN13 like Y-linked)
- ATXN2L (ataxin 2 like)
- ZNHIT2 (zinc finger HIT-type containing 2)
- CALHM2 (calcium homeostasis modulator family member 2)
- ZNF821 (zinc finger protein 821)
- HSPG2 (heparan sulfate proteoglycan 2)
- LGR5 (leucine rich repeat containing G protein-coupled receptor 5)
- ZNF783 (zinc finger protein 783)
- ZSCAN18 (zinc finger and SCAN domain containing 18)
- KRT38 (keratin 38)
- EGFR (epidermal growth factor receptor)
- KAT7 (lysine acetyltransferase 7)
- ZNF83 (zinc finger protein 83)
- ZSCAN2 (zinc finger and SCAN domain containing 2)
- LOC145678
- SERPINA6 (serpin family A member 6)
- PIGF (phosphatidylinositol glycan anchor biosynthesis class F)

Set: CPC006 A549 6H-gw 843682x-10.0
